SURF1
Homo sapiens, CM4AI KOLF21J CRISPRi Gene Perturbation Atlas, Harmonizome

Up-regulated genes (226):
ARHGAP20, PHYHIPL, C1orf105, MNX1, JRKL, CYP2A6, MAGEA6, PRSS36, OR2L2, SLC36A2, TGM6, TRMT2B, SOX14, ZNF200, GLYATL1B, ADORA2A, PRR18, DYTN, EMX2, PPP1R3G, OR5B2, IL1A, C11orf87, CALML6, PPP2R5E,
PRKCE, GRAP, CCDC80, NRN1, NINJ1, ZNF180, LMNTD1, GAB1, S100A14, TEFM, CLEC20A, KIAA1210, SOST, ZNF705D, SLFN12, P2RY6, ITGA10, RHOXF2, SCNN1G, IGIP, SBSN, GTSF1, PLIN4, LOC124903317, SRGN,
INHBB, CRYBB3, STOML3, HSH2D, RRAD, TRIM74, FRG2C, TTC36, IBSP, SIRT4, PAX6, TGM7, GPT, SERPINB2, GFI1B, SLC5A7, PPY, PHLDA1, LGALS12, TMEM263, PECAM1, EPOP, DHX58, ZNF569, SIRPB2,
DENND1B, HRCT1, SLX1A, RSPH10B2, POLE, ISM2, EXTL1, FGF6, ITK, PCDHA8, CAAP1, ECM1, TDRP, CIDEC, ZDHHC5, ZNF467, PRG2, SPDYE2B, CCDC179, SIPA1L3, TFPI, CDK10, ZNF703, TRIM13, HSPB7,
IL36R, ULBP3, DRC4, UBE2O, HSPB9, MUC20, DPF3, POGLUT3, WSB1, TEKTIP1, H1-8, CLDN9, MTRF1, WDR82, PLA2G5, PLA2G4D, CD27, OR5P3, NXPH4, RHBDD1, SPMAP2L, CXorf65, ESR2, PIK3C2G, ALOX5AP,
PATE1, SPDYE9, ADRB3, ANKK1, SAG, PKDREJ, AMDHD1, TSPAN16, SST, CIBAR2, ABCB1, DNAAF6, PRDM6, ZNF804B, MBOAT4, GPBAR1, IRGM, DGCR6L, FAM107A, ACOT12, GDF9, TMPRSS4, PCDHA3, CABP4, FGR,
FNDC7, ADCK5, KCNA2, IFITM10, FEN1, PKD2L1, GATA3, H2BC3, NPIPA8, KIAA1328, FAM9C, FASN, DCLRE1B, PAX8, SOX21, GCNT7, EVI2A, SPACA5, BMP10, IQANK1, LPO, RALGAPA2, MAGEA10, LRRC43, EBF2,
SANBR, MT1A, P2RX1, PNPLA1, MMP20, EPGN, NT5DC4, LMOD2, RASAL3, C17orf113, XPNPEP2, SPDYC, ENTHD1, ZNF652, CPHXL2, INSRR, OR51B5, CRYGB, RIPK3, SMIM22, TRPM2, MEST, KCNK4, EVPL, F2RL3,
RNF113B, NPY2R, FGF8, GPR21, NRG3, ICAM2, SCUBE2, SAMTOR, APOBEC4, ZNF878, EFR3A, SRF, SLC6A4, HLA-F, SFTA2, CPO, CFAP47, SYT5, PRND, TMEM108, RRH, CDK17, GSDMB, OTUD6A, GTPBP2,
C1orf54
